Organism: Homo sapiens
Source: Harmonizome dataset LINCS L1000 CMAP Signatures of Differentially Expressed Genes for Small Molecules
Set type: small molecule perturbation
Association: gene-small molecule associations by differential expression of gene following small molecule perturbation
Measurement: gene expression by L1000 assay

Increased expression (61):
- YPEL5 (yippee like 5)
- MCOLN1 (mucolipin TRP cation channel 1)
- MIR22HG (MIR22 host gene)
- LAMC2 (laminin subunit gamma 2)
- AKR1C1 (aldo-keto reductase family 1 member C1)
- SIK1 (salt inducible kinase 1)
- AKR1B10 (aldo-keto reductase family 1 member B10)
- KLHL21 (kelch like family member 21)
- AKR1C2 (aldo-keto reductase family 1 member C2)
- IFRD1 (interferon related developmental regulator 1)
- CYB5R1 (cytochrome b5 reductase 1)
- WIPI1 (WD repeat domain, phosphoinositide interacting 1)
- FOSL1 (FOS like 1, AP-1 transcription factor subunit)
- IFI27 (interferon alpha inducible protein 27)
- HAPLN1 (hyaluronan and proteoglycan link protein 1)
- CTSL (cathepsin L)
- KRT7 (keratin 7)
- PLIN2 (perilipin 2)
- SQSTM1 (sequestosome 1)
- HMOX1 (heme oxygenase 1)
- CD163 (CD163 molecule)
- GPRC5A (G protein-coupled receptor class C group 5 member A)
- LGALS8 (galectin 8)
- SCPEP1 (serine carboxypeptidase 1)
- DDIT4 (DNA damage inducible transcript 4)
- ABHD4 (abhydrolase domain containing 4, N-acyl phospholipase B)
- SMAD3 (SMAD family member 3)
- RGCC (regulator of cell cycle)
- AKR1C3 (aldo-keto reductase family 1 member C3)
- GABARAPL1 (GABA type A receptor associated protein like 1)
- ATF3 (activating transcription factor 3)
- DAB2 (DAB adaptor protein 2)
- BCAT1 (branched chain amino acid transaminase 1)
- GULP1 (GULP PTB domain containing engulfment adaptor 1)
- TACC2 (transforming acidic coiled-coil containing protein 2)
- ANGPT1 (angiopoietin 1)
- SERTAD2 (SERTA domain containing 2)
- NQO2 (N-ribosyldihydronicotinamide:quinone dehydrogenase 2)
- C1QB (complement C1q B chain)
- ABCA1 (ATP binding cassette subfamily A member 1)
- GADD45A (growth arrest and DNA damage inducible alpha)
- TCTA (T cell leukemia translocation altered)
- ABCB6 (ATP binding cassette subfamily B member 6 (LAN blood group))
- CAPN2 (calpain 2)
- MLLT11 (MLLT11 transcription factor 7 cofactor)
- S100P (S100 calcium binding protein P)
- ATP1B1 (ATPase Na+/K+ transporting subunit beta 1)
- UCP2 (uncoupling protein 2)
- GPX3 (glutathione peroxidase 3)
- ATP6V0E1 (ATPase H+ transporting V0 subunit e1)
- TUFT1 (tuftelin 1)
- TXNRD1 (thioredoxin reductase 1)
- CD55 (CD55 molecule (Cromer blood group))
- LYPD3 (LY6/PLAUR domain containing 3)
- DUSP5 (dual specificity phosphatase 5)
- AQP3 (aquaporin 3 (Gill blood group))
- ADM (adrenomedullin)
- JAG1 (jagged canonical Notch ligand 1)
- LAMB3 (laminin subunit beta 3)
- DST (dystonin)
- 1060P11.3

Decreased expression (47):
AKR7A2, AUTS2, BCHE, BEX1, BIRC5, CCNA2, CD81, CDK1, CTSH, DCK, DCPH1, DPYSL2, DUT, ESR1, EVL, FOLR1, GPER1, HADH, KHDRBS3, LIG1, MUC1, MYB, NPY, NSG1, PAN2,
PBX3, PCDH9, POLE2, PRKAR2B, PRKCB, PTGIS, PXMP2, RBM3, SFRP1, SLC4A4, SPINK1, STMN1, SUV39H1, TBC1D9, TCFL5, TFF3, TMEM14A, TOP2A, TSPAN4, TUBB, TYMS, VCAN

Set: BRD-K86472598_-666_MCF7_24.0_h_10.0_um
